# PRKCA knockdown 96h MCF7

Organism: Homo sapiens
Source: Enrichr library L1000 Kinase and GPCR Perturbations
Set type: genes differentially expressed after knockdown, knockout, mutation or overexpression of the named gene
Resource: https://clue.io/

Up-regulated or higher (300):
A4GNT, AAGAB, ACTG1, ADAM30, ADAM5, ADAMTS12, ADAMTS20, ADRA2B, AFF2, AGFG2, ALLC, ALOX12P2, AP3S2, AP4E1, ARFIP2, ARHGEF15, ARHGEF38, ASIC3, ATR, ATXN3L, ATXN7L1, BCL2L10, BMP8B, BRSK2, BTF3,
CARD9, CASKIN2, CCDC82, CCIN, CCN4, CCR9, CCT6B, CDC14A, CDC40, CDH7, CDK20, CEACAM3, CELSR1, CHRM4, CHRNB3, CHRNB4, CMKLR2, CNOT4, COG2, CPS1-IT1, CRY2, CRYGA, CSN2, CST8, CTAGE11P,
CYP2R1, DCHS2, DCLK2, DGKQ, DIAPH2-AS1, DOCK5, DRC11, EDA, EEF1B2, EFCC1, ELOA2, ELP6, ENTREP2, ERICH1, FAM162A, FAM76A, FBXW10B, FGF18, FGF3, FLJ13224, FOXC2, FOXD2, FRAS1, G3BP1, G6PC2,
GABPA, GABRQ, GCKR, GNAT2, GNRHR, GPR132, GPR31, GPR75, GRIN2C, GRSF1, GTPBP1, GUCY1B2, GUCY2F, H1-5, H2AP, H2BC3, H3C12, HCG9, HESX1, HMGB1, HNRNPA1, HNRNPA3P1, HOXA2, HR44, HSD17B3,
HSPA12A, IFNA1, IFNA2, IFNA21, IKZF1, IKZF3, IL25, IMPG1, INSL6, INTS3, INTS6, IQCH, JAK3, KCNA1, KCNA2, KCNC4, KCNK12, KCNK13, KIAA1661, KIR3DX1, KLF12, KLHL35, KLK15, KPNA1, KRR1,
KRT32, KRTAP2-4, KRTAP5-9, LATS1, LCOR, LDAH, LGALS14, LHCGR, LHX3, LLPH, LOC100093698, LOC100127886, LOC100130354, LOC100505870, LOC100505960, LOC100507164, LOC440792, LY6G6E, MAGEC1, MAGEC2, MAGEC3, MAS1, MC3R, MCM3AP, MDM2,
MEAK7, MIP, MOS, MTAP, MTMR7, MTNR1B, MYO15A, MYO7B, NCR1, NEK4, NEU3, NFE2L2, NOL10, NPPC, NPVF, NR5A1, NTSR2, NUDT7, OBP2A, OLAH, OR10C1, OR11A1, OR12D3, OR2B2, OR2J2,
OR2J3, OR2W1, OR3A1, OR7C1, OSGIN2, P2RY10, PBOV1, PDCD1LG2, PDE12, PI4K2A, PIAS1, PIK3C3, PIK3CG, PIK3R4, PIN1P1, PITPNM3, PLA2G2E, PNMT, POLR1F, POU3F3, PPM1B, PPP3CA, PPP4R2, PRDM10, PRO2012,
PRO2964, PRR14L, PRX, PTPRB, PTPRJ, PVT1, R3HCC1L, RAB36, RARS2, RASSF7, RASSF9, RBMY2FP, REN, RFX1, RIMS2, RNF6, RPL13A, RPL23, RPL29, RPL3, RPL4, RPS14, RPS16, RPS3A, S100G,
SCN10A, SCN11A, SCRT1, SEZ6L, SFSWAP, SGCD, SH2D3C, SIGLEC9, SIK2, SIRT4, SLC19A4P, SLC5A5, SLC67A1-AS, SLC6A5, SMG6, SMG7-AS1, SMIM2, SNX29, SP4, SPAM1, SPIN2A, TAAR2, TAS2R13, TAS2R16, TBC1D15,
TBL1Y, TCP10L, TEX12, TEX13B, TEX28, TEX41, THSD4, TIAM2, TM9SF3, TMEM115, TMEM120B, TMEM143, TMEM74B, TMPRSS6, TNFRSF10D, TNFSF11, TNFSF9, TNP2, TPT1, TRIM48, TRPC2, TRPC3, TRPC7, TRPM1, TTC9,
TULP2, UBOX5, URB1, VENTXP1, VWA7, VWA8, WBP4, WNT2B, WNT6, XIST, ZBTB7A, ZKSCAN8, ZNF132, ZNF287, ZNF3, ZNF324, ZNF335, ZNF343, ZNF407, ZNF440, ZNF460, ZNF549, ZNF778, ZNF81, ZSWIM1

Down-regulated or lower (300):
OR12D2 TMEM212 PPARA TBKBP1 RTEL1 TP53TG5 JPT2 OR1D2 ANKS1B AZGP1P1 POU4F2 RIBC2 NIN LOC100287483 DGKE RAB28 KCNA4 P2RX3 ZIC4 MTNAP1 C1orf159 GPR137 SNX29P2 ATAT1 SPAG8
EFCAB11 FABP2 PDE6B LOC1720 DYM NYX KCNAB3 ABCA11P LPAL2 GRM8 MIOS KCNH4 GP5 NEU2 MBOAT7 WNT8B STAMBPL1 SEMA4F UNC93A GOSR2 AP4M1 ZNF484 HFE PWAR5 PPP4R3B
ACSM1 FAM182B MROH9 USH2A ZNF219 CDH12 TTC38 SLC52A1 DPF1 IFNA5 CCHCR1 MAGEB4 SCAND2P ZNF682 CNGB1 HR AFAP1 ADAM18 TNPO2 HBB KCNJ5 NPY2R TAF7L MTMR1 MGC4859
ALOXE3 AGAP2 ADCYAP1R1 RAB40A PCDHA2 MINAR1 PCDHB13 WFDC8 PCDHA9 MYL7 USP49 SNAPC2 APH1B WDR83OS ROM1 MOGAT2 SMAD4 MGAT4C TMOD2 TRAV8-3 ADRA1B TUBG2 DTNB ACBD4 HOXD13
CACNA2D1 CMKLR1 NKX6-1 ADAMTS8 MASP1 DIO3 IL17RC ZFP37 IGLV4-60 ODF1 HCFC1 HTR1E ZNF236 RBFA CEMP1 ADRA1A CCDC144A FAM224A VN1R1 FAM153A HOXD9 CEP97 POU6F1 TAS2R9 EFCAB6
ARHGAP28 CPLX2 DRC8 LRRC75B B4GALT7 IL27RA CERNA1 C13ORF41 MOSPD3 DOHH DHX57 MAPK11 C10orf95 PGK2 NOX5 PSMC3IP GLP1R CHRNA6 CRYBA4 AKIRIN2-AS1 GPR45 KIF1C OR51E2 MAFK MAGEB3
DMC1 HS3ST3B1 NPHP1 INSL5 NF1 HCN4 SLC1A7 GRK1 CCDC106 ATP1B4 DNASE2B SLC4A7 LRRC41 MAGI2 EXOC7 KCNMB2 RASSF8 GNAT1 TMEM156 MUC3A EPO CETN1 CIB2 SLC9A5 SPINT3
HCG4B ANKRD36BP2 PRM2 GPR50 DAB1 SPIDR PCDHB12 C8orf44 MAPK13 PCDHB8 POMGNT1 PCDHB6 MAP2K5 CCDC33 LRP2BP GNPDA1 PICK1 TSPAN9 OTUD7B INVS RAB40AL PIWIL1 AGPAT3 HPSE2 TGFB3
CABP5 MTOR SLC5A4 KLF8 ADH5 FSHR NOS1 SLC22A7 KCNH1 IDS LMAN1L CYLC1 PCBD1 CHMP4A HNF4G KEAP1 CFAP43 ACSBG2 CLUL1 ABCD4 FAM110D PCDHGB6 DCAF13 TLE6 HOXC11
COLEC10 ZNF646 GRIP2 DNAH9 LOC100507009 TCP10L3 ATXN3 TMC7 SPATA31C2 ADARB1 KIAA0509 FMO6P ZNF613 EIF2B1 SLC2A11 RANBP3 F2RL3 PCDHB11 DNAH7 IMPG2 PDK3 HECW1 PCDHB17P OCLM CCZ1
HIF1AN ZNF234 C22orf46P BLZF1 ECH1 ATP8B3 ZNF155 CC2D1A TBX4 CT62 ID2B ADAM20 HCRTR2 UPK3A TONSL LRAT OR10H1 LPAR2 PDC CNGB3 ZNF197 SVIL LOC100130331 STMN3 SEMA6B
PRDM9 MBL1P B3GNT4 RDH8 HCRT DLGAP2 CEP162 HTR6 CYP2D6 CHAT SIGLEC8 GNL1 LDB3 DLG4 DRG2 UBQLN3 RND2 MRPL20 AARSD1 ACKR5 ADGB GNGT1 PCYT1B BRME1 RSU1
